Organism: Rattus norvegicus
Source: Enrichr library Drug Perturbations from GEO 2014
Set type: genes differentially expressed after treatment with a drug or compound
Resource: http://www.ncbi.nlm.nih.gov/geo/

Up-regulated or higher (296):
Gapdh, BI275929, Eprs1, Errfi1, Klf9, Igfbp4, Cdo1, Cyp2c22, AA892765, Nop58, Mbnl2, Spryd7, Atp6v0e1, Hao2, Mat1a, Hacl1, H6pd, Cps1, Mapk14, Chuk, Sec22b, Nrep, Glud1, AI600221, Pald1,
Serpina3n, BM384088, Dnajb9, Tkfc, Ces1f, Mtss1, Zfp354a, Slc25a25, Gpi, Hnrnpab, Got2, Ivns1abp, Eif1, Adk, Cyp3a2, Azin1, Sat1, Stat3, Rdh7, Nudt4, Cebpz, Serbp1, Hmox1, Sec61b, BI278590,
Gbe1, Serpina3l, Sgk1, Polg2, Lmo4, Slc25a22, Mgat2, Igfbp1, Rt1-ec2, Hsd17b12, Gsta5, Fkbp5, Thrsp, Serpina3m, Btg1, Pebp1, Ppcs, Gamt, LOC683884, Herpud1, Egfr, Gstz1, Uqcr10, Amacr, Atp1b1,
Pbld1, AW524563, Hadh, Mbl2, Bhmt, Fabp1, Sec23b, Fads2, Vapa, Tmsb4x, Tecr, Nrbf2, Mt2, Acox2, Ube2b, Sdc4, Coxfa4, Obp3, Gstt3, Mt1a, Rpp21, Sult1e1, Podn, Dhcr24, Il6st,
Ces1c, Sqstm1, Asl, Pdk2, BI295739, Eif2s1, Tsc22d3, RT1-A3, C1qbp, Fn1, Timm23, Ppp1r2, Cycs, Bphl, Cdkn1a, Rapgef4, Acly, Cyp2b2, Acta1, Cited2, Hsd17b6, Eif4ebp3, H3f3b, Aldoa, Mif,
Stard10, Fabp5, Ethe1, BI296600, Scd, Oat, Cox6a1, Cxcl1, Cox5a, Reep6, Pklr, Pnpla2, Pgam1, Crem, Cyp7a1, Lipc, Mpc1, 1374676_AT, Higd1a, Gulo, Amy2a3, RT1-CE12, Igf1, Edem1, Timm10,
Ell2, Plin2, Atl2, Smim14, Coq10b, Nampt, Ephx1, Mfsd2a, Mgst3, Got1, Wbp1l, Odc1, Ddc, Cyp8b1, Hamp, Gstm1, Alas1, Ciapin1, Slc27a5, Slc2a2, Txnip, Ca3, Myl1, Cat, Hsd11b1,
Eif3d, Ahcy, Kpna2, AI710284, Dpt, Gstm2, Arg1, Ftcd, Aldh1a7, Cebpb, Atrn, Rcl1, Amy1, Atox1, LOC100363838, Fdx1, Zfp36, Tmbim6, Cpq, Hmgb1-ps33, AI236753, Oaz1, A2m, Klhl25, Ddx3x,
Mup4l1, Pdhb, Gckr, Hsd17b10, Afm, Socs2, St6gal1, Ass1, Apoa4, Mdh1, Rpl7l1, Gcsh, Dbi, Fmo3, Rcan1, Aass, Gnmt, Ces1d, Mup5, Pfkfb1, Cyp2a2, Atp5f1c, Aldob, AI045807, Fmo1,
Sult1c3, Srsf2, Rpl28, Atp5mc1, Rbp1, Retreg1, Cks1b, Ndufaf4, Cyp2c13, Kynu, Mgp, Cbs, Por, BF396512, BI303627, Il6r, Cyp4f1, Hsd3b5, Acaca, Slc39a14, Ndufa1, Cpt1a, Agt, Shmt2, Retsat,
Gpd1, Aspa, Pygl, Tdo2, Abcb11, Ptp4a1, G6pc1, Dcxr, Fkbp8, Col3a1, Tat, Wasl, Apoa5, Ddx21, AI407487, Bbox1, Tmt1b, Pptc7, Rdh16, Cers2, Slc37a4, Gnas, BG378238, Apoc3, Zfp189,
Bnip3, Myo1b, Orm1, Hibadh, Pex11a, Map1lc3b, Phyh, Aldh1l1, Slc26a1, Synrg, Sult1a1, Aplp2, Cpt2, Aldh2, Csad, BI296427, Slc38a2, Sephs2, Elovl5, Eif4a1, Vmp1

Down-regulated or lower (239):
1370988_AT, 1389230_AT, 1389990_AT, AA848821, AA997187, Acox1, Acsl1, Actb, Actg1, Adh1c, Agtr1a, Ahsg, AI408571, Akr1d1, Alad, Alb, Ambp, Apcs, Apoa1, Apoa2, Apoc1, Apoe, Apoh, Aqp8, Aqp9,
B2m, Baat, BF396316, BG666882, BI291848, BI294974, Bsg, C1s, C3, C4b, C4bpa, C4bpb, C8b, C9, Canx, Cavin3, Ccl6, Cdk2ap2, Cfb, Cfh, Cfi, Cnn3, Cp, Cpb2, Cpn1,
Creld2, Cth, Ctsc, Ctsl, Cyb5a, Cyp2c12, Cyp2c23, Cyp2c6, Cyp2c7, Cyp2e1, Cyp3a23-3a1, Cyp3a9, Cyp4a1, Cyp4a3, Cyp51, Ddt, Decr1, Decr2, Dnaja1, Dnajc3, Dsc2, Dusp6, Ech1, Eci1, Eci3,
Eef1b2, Eef1g, Ehhadh, Esd, F10, F2, Fabp7, Fads1, Fau, Fbxo3, Fdps, Fetub, Fga, Fgb, Fgg, Fth1, Ftl1, Gc, Gclc, Gpx1, Grhpr, Gsta3, Hadhb, Hba-a2, Hbb-b1,
Hes6, Hmgcs1, Hmgn1, Hp, Hpd, Hpx, Hrg, Hsd17b11, Hsp90aa1, Hsp90ab1, Hsp90b1, Hspa5, Hspa8, Idh1, Idi1, Ifi27, Ifi27l2a, Ifitm3, Igfbp2, Il33, Insig1, Itih4, Itm2b, Klkb1, Kmo,
Kng2, Krt8, Lbp, Ldha, Lipa, Eef1a1l1, LOC100361467, Kyat3, LOC100365106, LOC100365443, Rps2-ps42, Hbb-bt, Mbl1, Mcfd2, Mgst1, Msmo1, mt-Co1, mt-Co2, mt-Cytb, mt-Nd1, mt-Nd2, mt-Nd3, Mug1, Naca, Ndrg2,
Nedd4, Npm1, Nqo1, Osgin1, Pabpc1, Pah, Pck1, Pdia4, Pdia5, Pgrmc1, Pigr, Plg, Pomp, Prdx1, Pzp2, Rhoa, Rida, Rnase4, Rpl10, Rpl10a, Rpl12, Rpl15, Rpl17, Rpl18a, Rpl19,
Rpl23, Rpl26, Rpl27a, Rpl41, Rpl5, Rpl6, Rpl7, Rpl7a, Rpl9, Rplp0, Rps14, Rps15a, Rps17, Rps19, Rps2, Rps20, Rps21, Rps23, Rps24, Rps27, Rps27a, Rps3a, Rps4x, Rps5, Rps6,
Rps7, Rpsa, RT1-S3, S1pr1, Selenop, Serpina1, Serpina10, Serpina6, Serpina7, Serping1, Slc22a7, Slc27a2, Slc40a1, SLCO1A2, Slco1b2, Slfn3, Sod1, Sord, Spcs3, SPINK3, Spink1, Spp2, Srd5a1, Sult2a6, Tf, Tm4sf4,
Tmem176a, Tmem176b, Tram1, Tsc22d1, Txn1, Ubb, Ubc, Ugdh, Ugp2, Ugt1a5, Slc22a28, Vtn, Zfp36l1

Gene set: methylprednisolone rattus norvegicus gpl341 gds972 chdir
Study: GDS972
